Gene set: CPC012 HA1E 6H-BRD-K51791390-10.0
Species: Homo sapiens
Database: Enrichr library LINCS L1000 Chem Pert
Set type: genes differentially expressed after treatment with a drug or compound
Resource: https://clue.io/

Up-regulated or higher (59):
AAK1, ADH5, AGL, AKAP13, ALDH7A1, ALG12, ANK2, ATP1B1, ATP2A3, ATP2C1, ATP8B2, ATXN2L, BCL2L10, C5, CACYBP, CALCRL, CARMIL1, CEP104, CHMP4A, CRY2, DCAF11, DICER1, DNMT1, DNTTIP2, DTX2,
EIF1AX, EIF4B, EMX1, EPHA3, FOSL1, GAPDH, HSD17B11, HSPH1, IGHM, LASP1, NEU2, NQO2, NRIP3, PARD3, PCNA, PLSCR2, PODXL, PPFIBP2, PPP1R14B, PTGDR, RFX1, RTN3, SFRP1, SIGLEC8, SLC29A1,
SPICE1, SPINK2, STX1A, TALDO1, TANC2, TM2D3, TM9SF1, ZNF355P, ZNF821

Down-regulated or lower (27):
ABHD2 ADA ARL4C ASMT ATXN7L1 BABAM2 BCR BMP15 CACNB1 CACNB2 CELA2B CGRRF1 CPNE6 CYP2A7 EHD1 EIF4ENIF1 GARRE1 GAS2 GATA3 HCG4B HLA-DMA IL1R1 LMO4 MYO1F PMS2P3
PRL PTGES
